Organism: Homo sapiens
Source: CM4AI KOLF21J CRISPRi Gene Perturbation Atlas, Harmonizome

Up-regulated genes (198):
ABCC2, ACKR1, ACTL10, ADAD2, AGTR1, AKR1B10, ALOX15B, AMH, AMIGO3, ANGPTL5, ANKRD34C, ANKRD61, AOC1, AQP1, ARMC12, ART3, BARX1, BDKRB1, BIRC7, BTNL2, C11orf87, C9orf152, CCNP, CES3, CES4A,
CHTF8, CIMAP1D, CIMIP2B, CIMIP7, CLDN22, CLEC4E, CLEC6A, CMTM1, CREB3L2, CRYGB, CSNK1G3, CSRP3, CST11, CYLC2, CYP2E1, DBX2, DCTN4, DEPP1, DMTN, EBLN2, EIF3CL, EPN3, ERAP2, ERMN, ERVW-1,
EVPL, F2RL3, FABP1, FAM9B, FBXO10, FBXO2, FBXO3, FCER2, FGF16, FGL2, FHIP1B, FOS, FYB1, GHRH, GIMAP8, GLB1L2, GLOD5, GNGT2, GSC, HES3, HEY1, HGS, HNF1B, HNRNPLL, HSD17B1,
HTR2B, IDI2, IGF1, IL2RG, INHBA, ISL1, ITGAD, ITGB2, KASH5, KATNAL2, KCNA6, KCNJ15, KCNN4, KCNV1, KHDC1L, KIF5A, KLHL10, KLKB1, LGALS4, LHX5, LPO, LRRC32, LRTM3, MAP1A, MAPK8IP2,
MEIS1, MIOS, MKRN3, MOGAT3, MRPL12, MRPL38, MS4A3, MUSTN1, MYBPHL, MYZAP, NACA2, NAT2, NFE2L1, NHLRC4, NKX3-1, NLRP8, NMUR2, NPR3, NTRK1, OBI1, OR2AG2, OXT, PABPC1L2B, PCDHA7, PCDHGA12,
PCDHGA7, PDE6C, PDE6D, PF4V1, PGGT1B, PLD4, PNLIPRP3, POU2F3, PPEF2, PRR4, PRSS50, PRSS55, PSCA, PSMA8, QNG1, RASAL3, RERGL, RNF222, RSPH10B2, RTN4RL1, S100A1, S100A12, SBSN, SCML4, SCN10A,
SDHAF3, SH2D4B, SIM2, SKOR1, SLAIN1, SLC25A3, SLC26A9, SLC28A3, SLC2A2, SLC35G6, SLC6A11, SMIM32, SMPD3, SOX11, SUN3, TALDO1, TDRD1, TECRL, TENT4B, TEX12, TEX26, TLCD3B, TLE6, TLR7, TLR8,
TMEM229B, TMEM235, TNFSF15, TRIB1, TRIM42, TRPM5, TRPM8, TSNAXIP1, TTYH2, UBB, UBQLNL, ULBP1, VCAM1, VMO1, VWA7, WEE2, WNT3A, XCL2, XCR1, YIPF3, ZAN, ZNF607, ZNF837

Silenced gene: IFI30
